Organism: Homo sapiens
Source: Harmonizome dataset Tahoe Therapeutics Tahoe 100M Perturbation Atlas
Set type: drug perturbation
Association: gene-drug perturbation associations by differential expression of gene following drug perturbation
Measurement: gene expression by RNA-seq

Increased expression (100):
- NKD1 (NKD inhibitor of Wnt signaling pathway 1)
- IGFBP3 (insulin like growth factor binding protein 3)
- HUWE1 (HECT, UBA and WWE domain containing E3 ubiquitin protein ligase 1)
- ZBTB20 (zinc finger and BTB domain containing 20)
- HSP90B1 (heat shock protein 90 beta family member 1)
- VIM (vimentin)
- PTMA (prothymosin alpha)
- KMT2C (lysine methyltransferase 2C)
- RPS6 (ribosomal protein S6)
- YAP1 (Yes1 associated transcriptional regulator)
- FTH1 (ferritin heavy chain 1)
- MYO1E (myosin IE)
- ENO1 (enolase 1)
- SQSTM1 (sequestosome 1)
- EGR1 (early growth response 1)
- VMP1 (vacuole membrane protein 1)
- GBE1 (1,4-alpha-glucan branching enzyme 1)
- DCBLD2 (discoidin, CUB and LCCL domain containing 2)
- LPP (LIM domain containing preferred translocation partner in lipoma)
- B2M (beta-2-microglobulin)
- ITGB1 (integrin subunit beta 1)
- DST (dystonin)
- ERRFI1 (ERBB receptor feedback inhibitor 1)
- DIAPH2 (diaphanous related formin 2)
- PLCB1 (phospholipase C beta 1)
- PABPC1 (poly(A) binding protein cytoplasmic 1)
- RPL31 (ribosomal protein L31)
- RPL37A (ribosomal protein L37a)
- SEPTIN9 (septin 9)
- TRIO (trio Rho guanine nucleotide exchange factor)
- TBL1XR1 (TBL1X/Y related 1)
- STK24 (serine/threonine kinase 24)
- ATXN1 (ataxin 1)
- ESYT2 (extended synaptotagmin 2)
- TEAD1 (TEA domain transcription factor 1)
- HMGA1 (high mobility group AT-hook 1)
- SMC4 (structural maintenance of chromosomes 4)
- KTN1 (kinectin 1)
- RPLP0 (ribosomal protein lateral stalk subunit P0)
- ACTG1 (actin gamma 1)
- NCOR1 (nuclear receptor corepressor 1)
- BCL2L1 (BCL2 like 1)
- ELF2 (E74 like ETS transcription factor 2)
- SPTBN1 (spectrin beta, non-erythrocytic 1)
- ANXA2 (annexin A2)
- BBX (BBX high mobility group box domain containing)
- IGF2BP2 (insulin like growth factor 2 mRNA binding protein 2)
- NFAT5 (nuclear factor of activated T cells 5)
- NF1 (neurofibromin 1)
- SET (SET nuclear proto-oncogene)
- PRKCA (protein kinase C alpha)
- MED13 (mediator complex subunit 13)
- ARIH1 (ariadne RBR E3 ubiquitin protein ligase 1)
- SPATA13 (spermatogenesis associated 13)
- HSP90AA1 (heat shock protein 90 alpha family class A member 1)
- JUN (Jun proto-oncogene, AP-1 transcription factor subunit)
- RERE (arginine-glutamic acid dipeptide repeats)
- RPS12 (ribosomal protein S12)
- SAMD4A (sterile alpha motif domain containing 4A)
- PLOD2 (procollagen-lysine,2-oxoglutarate 5-dioxygenase 2)
- SYNE2 (spectrin repeat containing nuclear envelope protein 2)
- ERBIN (erbb2 interacting protein)
- CTBP2 (C-terminal binding protein 2)
- PUM1 (pumilio RNA binding family member 1)
- EEF2 (eukaryotic translation elongation factor 2)
- TMSB10 (thymosin beta 10)
- P4HA1 (prolyl 4-hydroxylase subunit alpha 1)
- RUNX1 (RUNX family transcription factor 1)
- AKAP12 (A-kinase anchoring protein 12)
- CANX (calnexin)
- EHBP1 (EH domain binding protein 1)
- RPLP1 (ribosomal protein lateral stalk subunit P1)
- LUC7L3 (LUC7 like 3 pre-mRNA splicing factor)
- PHF3 (PHD finger protein 3)
- AKAP13 (A-kinase anchoring protein 13)
- FNDC3B (fibronectin type III domain containing 3B)
- FN1 (fibronectin 1)
- RALGAPA2 (Ral GTPase activating protein catalytic subunit alpha 2)
- HNRNPH1 (heterogeneous nuclear ribonucleoprotein H1)
- ASPH (aspartate beta-hydroxylase)
- HELZ (helicase with zinc finger)
- SETD5 (SET domain containing 5)
- RPL10A (ribosomal protein L10a)
- MCL1 (MCL1 apoptosis regulator, BCL2 family member)
- HNRNPC (heterogeneous nuclear ribonucleoprotein C)
- IMMP2L (inner mitochondrial membrane peptidase subunit 2)
- GRIK5 (glutamate ionotropic receptor kainate type subunit 5)
- TSC22D2 (TSC22 domain family member 2)
- POTEF (POTE ankyrin domain family member F)
- HSP90AB1 (heat shock protein 90 alpha family class B member 1)
- PGK1 (phosphoglycerate kinase 1)
- TTC3 (tetratricopeptide repeat domain 3)
- MEF2A (myocyte enhancer factor 2A)
- FZR1 (fizzy and cell division cycle 20 related 1)
- TCF7L2 (transcription factor 7 like 2)
- LAMA4 (laminin subunit alpha 4)
- SERPINE1 (serpin family E member 1)
- SMAD3 (SMAD family member 3)
- SNTB1 (syntrophin beta 1)
- RACK1 (receptor for activated C kinase 1)

Decreased expression (100):
CD55 PHLDB2 ERO1A ITCH DOCK4 STC1 PKM RBPJ PDE10A RICTOR PDLIM5 COL5A2 TBC1D8 PSD3 ARB2A EXT1 IL1RAPL1 GAPDH FNDC3A FOXP1 HSPA5 SMYD3 EFNA5 CAMTA1 ALCAM
LRRFIP1 USP34 SPAG9 OGA MYCBP2 LAMB3 CXCL8 GLIS3 KIAA0232 TPM4 JAK1 IQGAP1 MT2A KCNMA1 PDE4D MACF1 FMNL2 MBNL2 RPS16 TAF1D GCLC FTL UBR5 EGFR GOLGA4
NALF1 FAM13A RAPGEF2 ROBO2 ARID1B TNS3 VCL ZNF292 ZFAND3 KMT2E EZR TBC1D5 MBNL1 RPS19 DYRK1A WAC WSB1 PICALM ZSWIM6 ZFHX3 ANKRD11 TMTC2 SEC31A GPC6 JMJD1C
P4HB DNAJC5 MAP4K4 DOCK5 NIPBL GPRC5A ITGA6 PARD3 MBD5 COL6A3 NPAS2 PNISR MAML2 ANKRD12 RPS3 GPBP1 PTPN12 GCC2 TOP1 TXNRD1 TNFRSF21 SYT1 HMGA2 NEK7 PMM2

Gene list: Almonertinib (hydrochloride)_NCI-H596
Almonertinib (hydrochloride) perturbation in NCI-H596 cell line (Tahoe Therapeutics)
